Organism: Rattus norvegicus
Source: Enrichr library DrugMatrix
Set type: genes differentially expressed in rat or human cells and tissues after a compound
Resource: https://ntp.niehs.nih.gov/drugmatrix/

Up-regulated or higher (318):
Tgoln2, Plg, Nop9, Hsbp1, Pdk2, Hmga2, Atp5f1c, Ece1, Retreg1, Gjb1, Acox2, Clpx, Abcc2, Atosa, Cdc42ep4, Pawr, Zfp189, Dstn, Azgp1, Washc3, Dgat2, Ephx1, Dnaja2, Cyp1a2, Clta,
Ap1ar, Gk, Acsl1, LOC120101643, Rpl32, Herpud1, Rarb, Uox, Nop53, Otc, Mrps28, Ndufa3, Eif5b-ps1, Chd1l, C4bpb, Npm1, Cstb, Ethe1, Atraid, Cd36, Adi1, Rab5if, Asgr2, Wbp2, Clk4,
Vrk3, Marchf6, Rbbp7, Tceal8, Parp16, Mrpl9, Klf9, Serpina3m, Rps17, Aldh6a1, Psmb3, Nupr1, Rpl10a, Rpl35a, Fmc1, Cdh1, Ebp, Fmo5, Arf5, Rps10, Tst, Klf15, Rab29, Maob, Pbld1,
Mapk6, Decr1, Comt, Ppa1, Suclg1, RGD1564906, C10h5orf15, Rps11, Depp1, Vmp1, Eif4a1, Selenof, Adh7, Acaa1b, Tmem256, Tmem11, Ctsc, Mrpl53, Pdcd2, Orm1, Echs1, Ugdh, Fabp1, Tmem126a, Cept1,
Nedd4l, Rps15, Ttn, Phb2, Tsku, Avpr1a, Eci3, C3, Apoa1, Ifrd1, Tmem176a, Rab17, Atp5pb, Plaat3, Rnase4, Tfrc, Mst1, Gck, Mgmt, Bet1, Txndc12, Mtss1, Cyp2c6, Psma5, Vdac3,
Fah, Gstm1, Gsta3, Cavin3, Il6r, Araf, Apoa5, Ube2b, Pgrmc1, Ak2, Ctsl, Atp1b1, Timm10, Acsm2, Kdelr1, Dynll2, Itih4, Eif3a, Nqo1, Upb1, Stradb, Rcl1, C5l1, Cyp51, Apoa2, Mgst1,
Ang, Sds, C17h6orf62-ps1, Cp, Prlr, Hp, Selenow, Arl8b, Snrnp25, Srd5a1, Fmo3, Atp5po, Rapgef5, Hsd17b6, Mfsd2a, Cops9, Cdo1, Il1rap, Ugt2b15, Lcat, Tat, Kmt2b, Pdk1, Ciao2a, Wbp1l,
Psmb4, Gtf2h5, Fkbp11, Tsc22d3, Tars1, Tm9sf2, Lrp1, Rhoa, Grpel1, Hspe1, Rbm39, Srsf11, Sult2a1, Cldn3, Cfap20, Septin2, Pon1, Hprt1, Fth1, Hibadh, Cfi, Aadat, Csnk1d, Enc1, Sc5d,
Dhtkd1, Rnf5, Pxmp2, Hmgb1, Slc38a2, Napa, Sephs2, Ibsp, Uso1, Vkorc1, Eif2s1, Akr1c14, Smim14, Srsf5, Apoc1, Smim7, Zfyve21, Slc27a2, Cyb5a, Cyp7a1, Rbp1, Ehhadh, Rps5, Tbce, Tbca,
Pkdcc, Gch1, Ebpl, Cyp3a23-3a1, Commd6, Acox1, Lamtor2, Arg1, Sert1, Fahd2a, Icam1, Ilk, Adhfe1, Pigr, Atp5mf, Rps19, Popdc2, Hmgcr, Csgalnact2, Thnsl2, Cyp2e1, Stat3, Chka, Nit2, Cox7b,
Actr10, Slco2b1, Eef1b2, Ybx1, Sub1, Abcb11, Pdcd6, Lsr, Adh1c, Mgat4b, Rps6, Rps7-ps20, Canx, Ran, Ghr, Nifk, Scarb1, Cyp2j3, Nlgn2, Nudt4, UGT1A6, Glod5, Psmd5, Lamp2, Rnf139,
Akr1d1, Reep6, Myh9, Ppcs, Eif5, Nr3c1, Mat1a, Gstt3, Dpyd, Gnai3, Smad5, Rida, Polg2, Plpbp, Zc3h15-ps3, Mrps35, Arhgef3, Msmo1, Calm2, Rpl10, Ndfip1, Rbm8a, Btf3l4, Hsd17b10, Tmem14c,
Cth, Rpsa, Spag9, Sec11a, Nrbp2, F5, Ca5a, Rpl12, RGD1565157, Nob1, C4bpa, Zfp354a, Hebp1, Mtarc1, Ube2l6, Txn1, Rps3a

Down-regulated or lower (282):
Reln, C1qc, Rnf128, Pemt, Eif4g2, Mrps25, Pkig, Fabp7, Cycs, Sdhb, Slc25a30, Mpst, Hao2, Cyp2a2, Ncln, Tsc22d1, Cbs, Serpina3c, Puf60, Psmd3, Pitpnb, Aox1, Psmb7, Arhgef19, Mpnd,
Mrpl18, Igfbp3, Urod, Dio1, Slc22a18, Bsg, Nrep, Amfr, Papss2, Slc34a2, Xpo7, Cib1, Cela1, Mrps24, Ppp1r3c, Cpb2, Cavin2, Ssna1, Lage3, Khk, Nipsnap1, Adtrp, Trappc5, Cideb, Gys2,
Sult1a1, Esd, Mrps7, Fgf9, Ca3, Idi1, Pccb, Gda, Rps20, Slc22a7, Tcp1, Ndufa5, C13h1orf115, Smpd1, Cox14, Sparc, Ldhal1, Hadh, Alas2, Creld2, Cisd3, Cmbl, Ndufb11, As3mt, Glul,
Emc10, Ndufb10, Gc, Derl1, Stt3b, Alb, Pklr, Slc39a4, Sar1b, Selenop, Shmt2, Crym, Amacr, Atp5mc3, Aldh3a2, Nme2, Tprg1l, Hrg, Tmed7, Gars1, Nnt, Immt, Rdh7, Cops6, Rnasek,
Prelid1, Plbd2, Agxt2, Spcs3, Slc25a25, Foxa2, Gadd45a, Prdx4, Sars1, Rpl6, Fbxo9, Adra2b, Gclm, Alad, Map2k5, Tspan12, Sult1e1, Mdh2, Cxxc5, Anapc5, Urah, Slc37a4, Bkgd, Lman1, Cyp2c22,
Isca2, Pttg1ip, Tubb4b, Macrod1, Ndufb8, Dus1l, Inmt, Bri3, Mbl1, Ankrd46, P4hb, Itm2c, Timm13, Exosc4, Mrps5, Qprt, Dusp11, Mrps11, Bnip3l, Tyrobp, Mpc1, Dpys, Uqcrc2, Spp2, Vtn,
Psma4, Park7, Mrps33, Gamt, Serpina3n, Fos, Ndufs7, Nomo1, Tgm2, Cd302, Stard10, Mrpl15, Rpl39, Hal, Gbe1, Nfe2l2, Lman2l, Ei24, Psenen, C1qa, Serpina10, Lamp1, Nedd8, Cyp2c11, Pc,
Gadd45gip1, Fetub, Erlin1, Ahcy, Gucy1b2, C1qb, Osgin1, Zfp36l1, Slc10a1, LOC685548, Fam98a, Cuta, Tmem205, Prodh2, Ndufb7, Cope, Ugp2, Dnpep, G6pc1, Rpl23, Cxcl12, Snw1, Tmem50a, Ccdc126, Asic3,
Retsat, Fcna, SULT1C1, Dis3l, Apcs, Cdh17, C9, Serpina11, Tarbp2, Rbis, Pts, Acadvl, Asgr1, Psma6, Hsd3b7, Slc6a13, RGD1309362, Dram2, Cisd1, Swi5, C5h1orf210, Rarres2, Stmp1, Tpt1, Nptxr,
Stac3, Ldha, Ddc, Adss2, Hspa8, Egln1, Nr1h3, Acadl, Timm23, Mtarc2, Fcgrt, Gsta2, Btf3, Cxcl9, Plk2, Hspa5, Luc7l2, Ttc13, Clu, Zfand6, F10, Psmd4, Vps25, Hsd17b2, Ubl4a,
Cd74, Atp5f1d, Jade1, Ccl6, Cox5a, Kcna2, Manf, Prph, Akr1a1, HSD3B, Prkd3, Fmo1, G0s2, Gnmt, Nsdhl, Ldhd, Rai14, Cpn1, Grhpr, Psmd13, Gpat4, Taldo1, Sumo3, Baat, Rdh16,
Ghdc, Serp1, Tagln2, Pah, Nt5e, Acp2, Insig2

Gene set: Deferiprone-500 mg/kg in Water-Rat-Liver-5d
